Organism: Homo sapiens
Source: Harmonizome dataset LINCS L1000 CMAP Signatures of Differentially Expressed Genes for Small Molecules
Set type: small molecule perturbation
Association: gene-small molecule associations by differential expression of gene following small molecule perturbation
Measurement: gene expression by L1000 assay

Increased expression (94):
- 1060P11.3
- A2M (alpha-2-macroglobulin)
- ADD3 (adducin 3)
- ADIRF (adipogenesis regulatory factor)
- AEBP1 (AE binding protein 1)
- ANXA11 (annexin A11)
- ARG2 (arginase 2)
- CD47 (CD47 molecule)
- CDH1 (cadherin 1)
- CFB (complement factor B)
- CILP (cartilage intermediate layer protein)
- CLEC2B (C-type lectin domain family 2 member B)
- COL1A2 (collagen type I alpha 2 chain)
- COL3A1 (collagen type III alpha 1 chain)
- COL8A2 (collagen type VIII alpha 2 chain)
- COMP (cartilage oligomeric matrix protein)
- CORO1A (coronin 1A)
- CPA3 (carboxypeptidase A3)
- CPE (carboxypeptidase E)
- DCN (decorin)
- DDR1 (discoidin domain receptor tyrosine kinase 1)
- DEPP1 (DEPP autophagy regulator 1)
- DHCR24 (24-dehydrocholesterol reductase)
- DKK3 (dickkopf Wnt signaling pathway inhibitor 3)
- DPYSL3 (dihydropyrimidinase like 3)
- EFEMP1 (EGF-like fibulin extracellular matrix protein 1)
- EIF5A (eukaryotic translation initiation factor 5A)
- ESM1 (endothelial cell specific molecule 1)
- ESRP1 (epithelial splicing regulatory protein 1)
- EXPH5 (exophilin 5)
- FABP7 (fatty acid binding protein 7)
- FHOD3 (formin homology 2 domain containing 3)
- FLI1 (Fli-1 proto-oncogene, ETS transcription factor)
- FLT1 (fms related receptor tyrosine kinase 1)
- G0S2 (G0/G1 switch 2)
- GAS6 (growth arrest specific 6)
- GASK1B (golgi associated kinase 1B)
- GLO1 (glyoxalase I)
- GPM6A (glycoprotein M6A)
- GPM6B (glycoprotein M6B)
- GPR37 (G protein-coupled receptor 37)
- H2BC5 (H2B clustered histone 5)
- HLA-DQA1 (major histocompatibility complex, class II, DQ alpha 1)
- HLA-DQB1 (major histocompatibility complex, class II, DQ beta 1)
- HOMER2 (homer scaffold protein 2)
- HSD17B6 (hydroxysteroid 17-beta dehydrogenase 6)
- IGFBP5 (insulin like growth factor binding protein 5)
- IL1B (interleukin 1 beta)
- ITGA4 (integrin subunit alpha 4)
- ITM2A (integral membrane protein 2A)
- LAPTM5 (lysosomal protein transmembrane 5)
- LRRC17 (leucine rich repeat containing 17)
- LTA4H (leukotriene A4 hydrolase)
- LUM (lumican)
- MEF2C (myocyte enhancer factor 2C)
- MXRA5 (matrix remodeling associated 5)
- NMU (neuromedin U)
- NR2F1 (nuclear receptor subfamily 2 group F member 1)
- ORM1 (orosomucoid 1)
- P3H2 (prolyl 3-hydroxylase 2)
- PBX3 (PBX homeobox 3)
- PCSK6 (proprotein convertase subtilisin/kexin type 6)
- PDIA3 (protein disulfide isomerase family A member 3)
- PLS3 (plastin 3)
- PRDX2 (peroxiredoxin 2)
- PRKCI (protein kinase C iota)
- PTGS1 (prostaglandin-endoperoxide synthase 1)
- PTPRK (protein tyrosine phosphatase receptor type K)
- PTTG1IP (PTTG1 interacting protein)
- PXDN (peroxidasin)
- RARRES2 (retinoic acid receptor responder 2)
- RPS5 (ribosomal protein S5)
- SCG2 (secretogranin II)
- SCNN1A (sodium channel epithelial 1 subunit alpha)
- SLC27A6 (solute carrier family 27 member 6)
- SNCA (synuclein alpha)
- SNX7 (sorting nexin 7)
- SPARC (secreted protein acidic and cysteine rich)
- SPINT1 (serine peptidase inhibitor, Kunitz type 1)
- SRD5A1 (steroid 5 alpha-reductase 1)
- SRPX (sushi repeat containing protein X-linked)
- STON1 (stonin 1)
- STS (steroid sulfatase)
- SULF1 (sulfatase 1)
- TGFB3 (transforming growth factor beta 3)
- THBS2 (thrombospondin 2)
- THY1 (Thy-1 cell surface antigen)
- TMEM176A (transmembrane protein 176A)
- TMEM176B (transmembrane protein 176B)
- TMSB15A (thymosin beta 15A)
- TPSAB1 (tryptase alpha/beta 1)
- TPSB2 (tryptase beta 2)
- VWA5A (von Willebrand factor A domain containing 5A)
- ZSCAN18 (zinc finger and SCAN domain containing 18)

Decreased expression (174):
ABCF3 ABL1 ADM ADO AHR AKR1B1 AKR1C2 AKR1C3 ALDH3A1 AMD1 ARID4B ARL4A ATP2B1 BAG3 BAMBI BASP1 BCL3 BRPF1 CA12 CCL2 CCNA2 CCNE1 CCNF CDC25A CDC25B
CDC42EP4 CDC6 CDCA4 CDKN1B CDR2 CHD1 CHERP CHSY1 CKS2 COIL CRY1 CSGALNACT1 CXCL1 CXCL8 DBF4 DDIT4 DDX10 DDX28 DKK1 DNAJB1 DUSP4 DUSP5 DYRK1A EHD1 EIF5
ELF1 EMP3 ERF ETV5 EXOSC4 EZH2 FASTKD5 FOSL1 FOXJ3 FOXO3 FSCN1 GADD45B GCNT3 GEMIN4 GGNBP2 GRWD1 GSDME HEXIM1 HMOX1 HOXA10 HSPA14 HSPH1 ID2 IER3 IMP3
IPO13 ISG20 ISG20L2 JADE2 JMJD6 KANSL2 KLF10 KRT7 KYNU MAFB MAPK6 MARCKS MARCKSL1 MCL1 MTPAP MYC MYLIP NEDD9 NET1 NFKBIA NGDN NOAZFP NPAS2 NRIP1 NUP58
NUP62 NUP98 NXT1 PARP2 PDGFA PDLIM5 PDS5B PDXK PFKP PLAGL2 POU2AF1 PPP2R2A PRKD2 RANBP2 RANBP6 RAPGEF2 RARRES1 RIN2 RNMT RPP38 SACS SCAF8 SEC24A SETD5 SGK1
SIK1 SLC19A2 SLC20A1 SLC30A1 SLC61A1 SLC7A7 SMAD3 SMAD7 SMOX SNX11 SRGN SUV39H1 SYNCRIP TASOR2 TBP TCIM TESC TEX10 TFB2M TGIF1 TIMM9 TIPARP TLCD3A TM4SF1 TMEM11
TMEM243 TNFAIP2 TRAF4 TRIM32 TSC22D1 TSC22D2 TSKU TSPYL5 TXLNA TXNL4B UCP2 UPK1B USP1 USP22 USP3 UTP3 VCPKMT WEE1 WIPF2 YTHDF2 ZBTB38 ZCCHC2 ZFP36L1 ZMYM2

Gene list: BRD-K39484304_triptolide_A549_6.0_h_10.0_um
